Organism: Homo sapiens
Source: Enrichr library LINCS L1000 Chem Pert
Set type: genes differentially expressed after treatment with a drug or compound
Resource: https://clue.io/

Up-regulated or higher (43):
GNG5, SYNGR3, NR0B2, SMC1A, APOE, RAB11B, CASP1, ADCY2, SH3BP5, KLHL21, KATNA1, BBLN, PTK2B, ITGA4, FPGS, PROS1, RAB11FIP2, CD3E, MELK, CEP97, ALDOB, PPP2R2D, KCNQ1, AMDHD2, TDP2,
POLD4, CDHR1, NR0B1, FRZB, KAZN, EP300, DOCK6, ASRGL1, FAM120A, ATP5F1D, AMZ2, GJB5, DECR2, LETM1, DPT, DICER1, APBA1, BCR

Down-regulated or lower (41):
INHBE ZNHIT3 ATF4 MIF CALM1 DNAJC6 ABCD3 PLEKHH3 CRHR1 CRHR2 IRF5 EPAS1 CEP104 NRIP3 CASP10 ELF5 ABHD5 ZNF821 ATP2B3 CDC14A EFCAB11 HCN2 NPY COCH EHBP1
ZNF787 ZNF862 ZNHIT6 ABCA5 ZNF783 BLOC1S1 ABCA6 RETREG2 AP3S2 GATA3 BCL2 SMYD3 ZNHIT2 ZNF79 NPM1 TAF6

Gene set: CPC012 HCC515 6H-BRD-K21672423-10.0
